LJP008 PC3 24H-dasatinib-3.33
Homo sapiens, Enrichr library LINCS L1000 Chem Pert

Set type: genes differentially expressed after treatment with a drug or compound
Resource: https://clue.io/

Up-regulated or higher (69):
ABCC3, AGR2, ALDH2, ANGPT1, APOD, BASP1, BCR, C5, CCDC92, CCPG1, CDKN1C, CEACAM6, CEP70, COCH, CSGALNACT1, CXCL14, CYB561, DHCR24, DNAJB2, DUSP4, DYNLT3, ENPP4, ERBB2, ETV1, FASN,
FOXO4, GLDC, GPATCH8, GRN, HES1, HPGD, IGKV1-5, IGKV4-1, IGL, KRT19, KRT8, LAMP3, LEPR, LPIN1, MAN2B2, MAST2, MEIS1, MTSS1, PERP, PIGB, PIP5K1B, PROM1, PRRC2C, PTCH1, RGS2,
SEL1L3, SFTPA2, SLC16A6, SLC19A2, SLC1A1, SLC67A1, SLPI, SMPDL3A, SMYD3, SQLE, TECR, TM4SF1, TPP1, TSPAN13, TXNIP, VDAC1, VNN1, XIST, XYLT1

Down-regulated or lower (54):
- AXL (AXL receptor tyrosine kinase)
- SDC2 (syndecan 2)
- GINS2 (GINS complex subunit 2)
- SRD5A1 (steroid 5 alpha-reductase 1)
- CD36 (CD36 molecule (CD36 blood group))
- ETS1 (ETS proto-oncogene 1, transcription factor)
- ACTC1 (actin alpha cardiac muscle 1)
- AK4 (adenylate kinase 4)
- TENT4A (terminal nucleotidyltransferase 4A)
- TNFAIP6 (TNF alpha induced protein 6)
- PTX3 (pentraxin 3)
- DPT (dermatopontin)
- CLU (clusterin)
- CCNB2 (cyclin B2)
- EIF5A (eukaryotic translation initiation factor 5A)
- MAL (mal, T cell differentiation protein (MAL blood group))
- CSRP2 (cysteine and glycine rich protein 2)
- FERMT2 (FERM domain containing kindlin 2)
- ZFP36L1 (ZFP36 like 1 zinc finger CCCH-type)
- MCAM (melanoma cell adhesion molecule)
- MFAP5 (microfibril associated protein 5)
- NREP (neuronal regeneration related protein)
- MLLT11 (MLLT11 transcription factor 7 cofactor)
- FOSL1 (FOS like 1, AP-1 transcription factor subunit)
- CENPU (centromere protein U)
- EREG (epiregulin)
- DSE (dermatan sulfate epimerase)
- S100A4 (S100 calcium binding protein A4)
- FHL1 (four and a half LIM domains 1)
- UGDH (UDP-glucose 6-dehydrogenase)
- TNC (tenascin C)
- PCLAF (PCNA clamp associated factor)
- MMP10 (matrix metallopeptidase 10)
- IFRD2 (interferon related developmental regulator 2)
- DOK5 (docking protein 5)
- COPS7A (COP9 signalosome subunit 7A)
- GAL (galanin and GMAP prepropeptide)
- GLIPR1 (GLI pathogenesis related 1)
- HSPD1 (heat shock protein family D (Hsp60) member 1)
- PEA15 (proliferation and apoptosis adaptor protein 15)
- HBB (hemoglobin subunit beta)
- SAP18 (Sin3A associated protein 18)
- ZMYM2 (zinc finger MYM-type containing 2)
- MRPL57 (mitochondrial ribosomal protein L57)
- ADA (adenosine deaminase)
- CASP7 (caspase 7)
- CRYAB (crystallin alpha B)
- PFKFB3 (6-phosphofructo-2-kinase/fructose-2,6-biphosphatase 3)
- VGLL4 (vestigial like family member 4)
- IGFBP3 (insulin like growth factor binding protein 3)
- STMN1 (stathmin 1)
- DES (desmin)
- POLE2 (DNA polymerase epsilon 2, accessory subunit)
- TCF7L2 (transcription factor 7 like 2)
